Perturbed factor: Bptf (DataSet_11_197)
Organism: Mus musculus
Source: KnockTF
Method: differential expression after knockdown or knockout of a transcription factor or cofactor; direction is not given

Most changed genes, in the source's order (500):
Lce1f, Il1rl1, Sprr2k, Loricrin, Lce1g, Pmp2, Tmem121, Arg1, Slco4a1, Pdlim3, Crabp1, Wfdc2, Dgat2, Gjb3, Des, Ccnd1, Moxd1, Adamts2, Mfap5, Chchd10, Kif23, Ada, Nppb, Stmn2, Sult4a1,
Hspa2, Rgs10, Slitrk5, Plk1, Nipsnap1, Armcx2, 9930014A18Rik, Myl1, Cenpa, Uhrf1, Rcan2, 4930486L24Rik, Apoe, Ddit3, Cdc20, Nme4, Coxfa4l3, Grina, Ivl, Ifitm3, Rab15, Msrb2, Slc1a3, Fxn, Dner,
Chst7, Cdca7, Ppa2, Lrrc15, Nnmt, Klhl30, C1qb, Fxyd6, Slamf9, Elovl6, Csn3, Glipr2, Adora2b, Lyz2, Fabp3, Ptp4a3, Dusp4, Zdhhc14, Kcnmb1, Mfap4, Ripk4, Col18a1, Anln, Dad1, Mylk,
Tcfl5, Nupr1, Ckap2, Fcer1g, Abhd14b, Prl, Samd9l, 3300005D01Rik, Gtse1, Pcsk9, Lrrc17, Crhbp, Rgs4, Chst1, Rbp1, Smpdl3b, Mns1, Emcn, Fkbp11, Prcp, Tnnc1, Aldh1a3, Igfbp4, Rab3d, Ca12,
Oxct1, Ifi30, Cldn4, Epha2, Col6a2, Mcm2, Osbpl3, Fgf5, Pabpc4, 1700009N14Rik, Csrp2, Pdrg1, Tgm2, Parp1, Cdca2, Siglecg, Whrn, C1qc, Nox4, F2rl2, Stx7, Tbx4, Fas, Dhh, Ccdc126,
Smtn, Cklf, Gp1bb, Pdk4, Gstt3, Egr2, Ctsw, Tmc7, Ppbp, Gsn, Mcm6, Crabp2, St3gal6, Fmnl2, Prc1, Atf5, Actg2, Pstpip1, Gpc4, Bdh2, Akr1c12, Stc1, Cdca8, Megf10, Pmp22,
Crmp1, Tmpo, Abcb1b, Spcs3, Timp1, Trib3, Birc5, Grb14, Gaa, Anxa1, Dbf4, Dyrk3, Rell1, Prkar2b, Bmper, Pcdhb22, Fam171a2, Cpne8, Ebf3, Sdf2, Igfbp6, Npepl1, Fzd7, Aldh1a7, Itga3,
Slc38a4, Mgp, Mcm3, Ccnb1, Dtd1, Rnpep, Itpr3, Tox, Cthrc1, Kif20b, Sulf1, Arhgap24, Hacl2, Myl4, Cdt1, Gadd45a, Mcm5, Aurka, Surf2, Crct1, Thsd1, Pkia, Ccl17, Tgfbi, Dlk2,
Rhbdd1, Dlg5, Pdk3, Ctf1, Laptm5, Dusp23, Hoxb5, Tmem98, Ednra, Hsbp1, Blvrb, Dek, Smpdl3a, Bub1b, Clstn1, Zfp518b, Angptl7, Sulf2, C1qtnf2, Pif1, Lrrc8c, Ogfrl1, Hnrnph1, Ly6c1, Wdr6,
Foxm1, Dpp7, Nt5dc2, Clec4d, Ror2, Vegfb, Pold1, Timp3, Dpm2, Cyb5r1, Plekho2, C1qtnf3, Angpt4, Tnk2, Stbd1, Kif11, Smpd1, Tubb6, Lbr, Ccl7, Ndufb3, Sdc1, Ermp1, Hmgn2, Gmds,
Olfml3, Aldh1l2, Col6a3, Snx10, St8sia2, Lgals9, Gemin4, Tinagl1, Msh6, Col9a3, Peg10, Lrrc57, Stard5, Ccnd3, Emb, B3gnt5, Ltbp4, Tpst1, F11r, Npc2, Ephx1, S100a13, Phgdh, Egr1, Actn4,
Gng11, Bscl2, Cyb561, Syngr3, Gap43, Ttc28, 6430706D22Rik, Iqgap3, Ifit2, Gas6, Cotl1, Meis2, Arl4c, Myo7a, Mcm4, Rab32, Hmga1, Eps8, P2rx4, Bhlhb9, Kctd17, Tpp1, Adamts12, Slc11a1, Tk1,
Plekha2, Nrip3, Hoxd13, Vma12, Col12a1, Nfix, Aurkb, Cldn23, Gdf1, Twsg1, Ddx41, Rcan1, Msln, Scarb2, Tgfb2, Prpf8, P2ry6, Homer2, Pcgf6, Grn, Rbck1, Bcl2a1b, Pdlim2, Cenpi, Mocs2,
Eps8l2, Cln5, Glipr1, Myom1, Ssrp1, Col6a1, Ndufa1, Triobp, Golm1, Cpxm1, Pip5k1b, Stard10, Pak3, Ncapd3, Kif2c, Crlf3, Rad54l, Igf2bp2, Top2a, Creb3, Slc35e3, Hic1, Nars1, Tro, Ca13,
Eln, Fcrl2, Vcf2, Epha1, 2900026A02Rik, Kntc1, Fignl1, Urod, Snx18, Fgd1, Alox5ap, Bptf, Serf1, Tceal8, Sart3, Kctd3, Odc1, Spag5, Pold2, Phlda2, Scarf2, Nt5e, Snn, Pcgf5, Hey1,
Serpina3g, Tacstd2, Ift20, Serpinb6a, Chd4, Gpx3, Xist, Irf1, Psenen, Ints1, Lims2, Cuta, Itgav, Acot1, Sap30, Sema3f, Triap1, Arf3, Galk1, Bmp4, Rspo2, Itga5, Crlf1, Krt20, Mfsd8,
Erdr1x, Ncapd2, Dhcr24, Tpx2, Ifitm1, Pde1b, Rbmx, Ctla2b, Phtf2, Timm8b, C1galt1c1, Bacc1, Lad1, Eif2s3y, Hsd3b7, Ms4a6d, Chaf1a, Ndrg2, Rnf126, Nckap1, Gzmd, Rassf5, Ccl9, Fgf10, Ypel5,
Vamp8, Sec11c, Ube3d, Tsc22d1, Lyrm2, Gart, Clpb, Ptprz1, Pld3, Mxra7, Cryab, Col10a1, Vamp5, Mcts1, Sncg, Rusc2, 2200002D01Rik, Pdxp, Egfl7, Mylpf, Incenp, Srm, Akap12, Chac1, Clip4,
Chmp2a, Ctsl, 3110009E18Rik, Hoxd12, S100a10, Hoxa5, Raver1, Ntf3, Slc25a45, Atp6v0e, Med21, Mrpl33, Mki67, Tbc1d2, Arln, Ybx3, Tppp3, Pappa, Serpina3h, Kctd15, Akap7, Smarca1, Slc46a1, Sdk1, Nedd9,
Evl, Fbxo21, Tdrkh, Popdc2, Mgll, Adss, Epha3, Hoxb2, Thop1, Mcm10, Etfb, Acadsb, Arhgef5, Prkar1b, Pafah1b3, Eif4enif1, Fez1, Adnp, Hectd2, Pcp4l1, Adm, Adcy2, Cox6b1, Atp6v0b, Flt1
